Gene set: LJP005 PC3 24H-tozasertib-10
Species: Homo sapiens
Database: Enrichr library LINCS L1000 Chem Pert
Set type: genes differentially expressed after treatment with a drug or compound
Resource: https://clue.io/

Up-regulated or higher (44):
CYP4B1, OAS2, MLPH, TUBB2A, RRAGD, MX1, SCGB2A1, RHOBTB3, MAMLD1, RPL31, ALDOC, TPD52L1, FKBP1B, ST3GAL5, MAP7, CACNA2D2, GSTA4, SEL1L3, IGFBP2, ISG15, IFI27, RGCC, LTF, PEG10, TRIM2,
CLU, SERPINA5, ETV1, TSPAN13, GPX3, MTSS1, KAZN, CRABP2, CHI3L1, ANKRD36B, ST6GALNAC2, PON3, PLAC8, ALDH1A1, RBP1, IRF9, HCP5, PLIN2, DNAJC12

Down-regulated or lower (26):
- H3-3B (H3.3 histone B)
- EIF5A (eukaryotic translation initiation factor 5A)
- MS4A6A (membrane spanning 4-domains A6A)
- MT1X (metallothionein 1X)
- DPYSL3 (dihydropyrimidinase like 3)
- CD44 (CD44 molecule (IN blood group))
- DNAJB6 (DnaJ heat shock protein family (Hsp40) member B6)
- SPARC (secreted protein acidic and cysteine rich)
- IGF2BP3 (insulin like growth factor 2 mRNA binding protein 3)
- LAMP1 (lysosome associated membrane protein 1)
- PDGFC (platelet derived growth factor C)
- HMGA2 (high mobility group AT-hook 2)
- ODC1 (ornithine decarboxylase 1)
- CANX (calnexin)
- LSM5 (LSM5 homolog, U6 small nuclear RNA and mRNA degradation associated)
- KCTD12 (potassium channel tetramerization domain containing 12)
- F13A1 (coagulation factor XIII A chain)
- ATF5 (activating transcription factor 5)
- CXCL14 (C-X-C motif chemokine ligand 14)
- PLEC (plectin)
- ANKRD10 (ankyrin repeat domain 10)
- EFNB2 (ephrin B2)
- IRS2 (insulin receptor substrate 2)
- PLOD2 (procollagen-lysine,2-oxoglutarate 5-dioxygenase 2)
- ARL4C (ARF like GTPase 4C)
- EIF2S3 (eukaryotic translation initiation factor 2 subunit gamma)
